# CPC006 U937 6H-imd 0354-10.0

Organism: Homo sapiens
Source: Enrichr library LINCS L1000 Chem Pert
Set type: genes differentially expressed after treatment with a drug or compound
Resource: https://clue.io/

Up-regulated or higher (87):
ADAM17, ALG12, ANGPT2, ARID5B, ATP2B1, BATF, BTBD2, C1QA, C1QB, CA3, CACNA2D2, CAPG, CAPN10, CAPZA2, CCDC40, CCHCR1, CCL25, CCNC, CCND2, CD244, CHML, CHRDL1, CLN8, COPZ1, CPSF4,
CRBN, DNMT1, DSG2, DTNA, EI24, EIF1AX, ERG28, FBXL12, FBXO21, FOXN3, GCLC, GRK6, HAVCR1, HNRNPA3, HUNK, HUS1, IDH3B, IGHM, IL22RA1, INPP4A, IQSEC3, IRF5, ISL1, KBTBD2, KCNJ5,
KLHDC8A, LAMA1, LSM14A, MLEC, MPZL1, NAXD, NPAS1, NPHP4, P2RY2, PDE4DIP, PGM5, PHKA1, PNMA2, PPFIBP2, PPIA, PRPH, PRR14, PRX, PTGES, QKI, SFRP1, STUM, SYK, TAF4, TALDO1,
TANC2, TAOK2, TBC1D1, TJAP1, TRIM13, USP15, USP7, WFDC8, YRDC, ZWILCH, ZWINT, ZXDB

Down-regulated or lower (83):
- AHCYL2 (adenosylhomocysteinase like 2)
- ACAT1 (acetyl-CoA acetyltransferase 1)
- CEACAM3 (CEA cell adhesion molecule 3)
- LINC00652 (long independently transcribed non-coding RNA 652)
- FAHD2A (fumarylacetoacetate hydrolase domain containing 2A)
- ATXN7L1 (ataxin 7 like 1)
- TNFRSF4 (TNF receptor superfamily member 4)
- CCT8 (chaperonin containing TCP1 subunit 8)
- DNPH1 (2'-deoxynucleoside 5'-phosphate N-hydrolase 1)
- FKBP4 (FKBP prolyl isomerase 4)
- HADHB (hydroxyacyl-CoA dehydrogenase trifunctional multienzyme complex subunit beta)
- CCL5 (C-C motif chemokine ligand 5)
- ASS1 (argininosuccinate synthase 1)
- SH3BP5 (SH3 domain binding protein 5)
- ST3GAL5 (ST3 beta-galactoside alpha-2,3-sialyltransferase 5)
- HFE (homeostatic iron regulator)
- ZYX (zyxin)
- ZPBP (zona pellucida binding protein)
- MAP4K4 (mitogen-activated protein kinase kinase kinase kinase 4)
- CHEK2 (checkpoint kinase 2)
- SLC27A3 (solute carrier family 27 member 3)
- GFER (growth factor, augmenter of liver regeneration)
- FOXO1 (forkhead box O1)
- GCNT3 (glucosaminyl (N-acetyl) transferase 3, mucin type)
- EML3 (EMAP like 3)
- FMO2 (flavin containing dimethylaniline monoxygenase 2)
- SKP1 (S-phase kinase associated protein 1)
- AZI2 (5-azacytidine induced 2)
- DPY19L2P2 (DPY19L2 pseudogene 2)
- DKC1 (dyskerin pseudouridine synthase 1)
- CLEC1B (C-type lectin domain family 1 member B)
- ZNF862 (zinc finger protein 862)
- RGS10 (regulator of G protein signaling 10)
- DEPDC5 (DEP domain containing 5, GATOR1 subcomplex subunit)
- ZSCAN16 (zinc finger and SCAN domain containing 16)
- ALDOA (aldolase, fructose-bisphosphate A)
- TRIB1 (tribbles pseudokinase 1)
- ZZEF1 (zinc finger ZZ-type and EF-hand domain containing 1)
- UBE2J1 (ubiquitin conjugating enzyme E2 J1)
- ZNF274 (zinc finger protein 274)
- GABRR2 (gamma-aminobutyric acid type A receptor subunit rho2)
- BCLAF1 (BCL2 associated transcription factor 1)
- CHMP6 (charged multivesicular body protein 6)
- ADCK2 (aarF domain containing kinase 2)
- ANKRD36BP2 (ankyrin repeat domain 36B pseudogene 2)
- CASP6 (caspase 6)
- C22orf31 (chromosome 22 open reading frame 31)
- QTMAN (queuosine-tRNA mannosyltransferase)
- CENPC (centromere protein C)
- MBNL1 (muscleblind like splicing regulator 1)
- ELAVL1 (ELAV like RNA binding protein 1)
- ZNF586 (zinc finger protein 586)
- GATA3 (GATA binding protein 3)
- HSPH1 (heat shock protein family H (Hsp110) member 1)
- HMG20B (high mobility group 20B)
- HMBS (hydroxymethylbilane synthase)
- SMNDC1 (survival motor neuron domain containing 1)
- LPGAT1 (lysophosphatidylglycerol acyltransferase 1)
- ZBTB3 (zinc finger and BTB domain containing 3)
- MELK (maternal embryonic leucine zipper kinase)
- AKR1C1 (aldo-keto reductase family 1 member C1)
- XBP1 (X-box binding protein 1)
- TSR3 (TSR3 ribosome maturation factor)
- CIB2 (calcium and integrin binding family member 2)
- ANK2 (ankyrin 2)
- DDR1 (discoidin domain receptor tyrosine kinase 1)
- CA4 (carbonic anhydrase 4)
- ADAMTS2 (ADAM metallopeptidase with thrombospondin type 1 motif 2)
- ADCY2 (adenylate cyclase 2)
- ZMIZ1 (zinc finger MIZ-type containing 1)
- FAM120A (family with sequence similarity 120 member A)
- HDAC6 (histone deacetylase 6)
- IGHM (immunoglobulin heavy constant mu)
- COG7 (component of oligomeric golgi complex 7)
- BTC (betacellulin)
- HLA-DPA1 (major histocompatibility complex, class II, DP alpha 1)
- ASMT (acetylserotonin O-methyltransferase)
- ZSCAN12 (zinc finger and SCAN domain containing 12)
- NRAS (NRAS proto-oncogene, GTPase)
- CCHCR1 (coiled-coil alpha-helical rod protein 1)
- KNOP1 (lysine rich nucleolar protein 1)
- DPP6 (dipeptidyl peptidase like 6)
- ZNF839 (zinc finger protein 839)
